Organism: Homo sapiens
Source: Harmonizome dataset Carcinogenome Chemical Perturbation Carcinogenicity Signatures
Set type: small molecule perturbation
Association: gene-small molecule perturbation associations by differential expression of gene following small molecule perturbation
Measurement: gene expression by L1000 assay

Increased expression (33):
- CCL2 (C-C motif chemokine ligand 2)
- RPP38 (ribonuclease P/MRP subunit p38)
- P4HTM (prolyl 4-hydroxylase, transmembrane)
- INPP4B (inositol polyphosphate-4-phosphatase type II B)
- ADGRE5 (adhesion G protein-coupled receptor E5)
- NMU (neuromedin U)
- CDPF1 (cysteine rich DPF motif domain containing 1)
- SMIM40 (small integral membrane protein 40)
- LCN2 (lipocalin 2)
- GSTZ1 (glutathione S-transferase zeta 1)
- TREM1 (triggering receptor expressed on myeloid cells 1)
- EPN2 (epsin 2)
- EVL (Enah/Vasp-like)
- ABHD6 (abhydrolase domain containing 6, acylglycerol lipase)
- SSBP2 (single stranded DNA binding protein 2)
- GPER1 (G protein-coupled estrogen receptor 1)
- PFKL (phosphofructokinase, liver type)
- RRS1 (regulator of ribosome synthesis 1)
- IKBKE (inhibitor of nuclear factor kappa B kinase subunit epsilon)
- GMPPA (GDP-mannose pyrophosphorylase A)
- GATD3 (glutamine amidotransferase class 1 domain containing 3)
- GPATCH8 (G-patch domain containing 8)
- SLC37A4 (solute carrier family 37 member 4)
- SMG5 (SMG5 nonsense mediated mRNA decay factor)
- ADH5 (alcohol dehydrogenase 5 (class III), chi polypeptide)
- ORM1 (orosomucoid 1)
- COPZ1 (coat protein complex I subunit zeta 1)
- MKNK2 (MAPK interacting serine/threonine kinase 2)
- NSDHL (NAD(P) dependent 3-beta-hydroxysteroid dehydrogenase NSDHL)
- TOP2B (DNA topoisomerase II beta)
- SEPHS2 (selenophosphate synthetase 2)
- FOXO4 (forkhead box O4)
- ALKBH4 (alkB homolog 4, lysine demethylase)

Decreased expression (48):
IARS2, MAPK13, MAP7, CDC20, ITFG1, TARBP1, TRIB3, CCNB2, CD58, AZGP1, SPOCK3, CSNK1E, TLCD3A, KLF11, ZMYM1, DNAJC15, FEZF2, YME1L1, ITGB1BP1, LSM5, ZW10, CCDC88C, PKIG, RAPGEF4, PIWIL1,
BEND5, ASCL2, TRPV2, CNKSR2, FRRS1L, PRKN, DMAP1, NRGN, H2BC17, TTBK2, ACOXL, KRTAP9-9, OPN1MW3, ASB4, MTHFD2L, FAM169A, CYP39A1, PGM1, FAM135A, MCF2L2, AGBL3, ZNF334, DGKE

Set: CRCGN011_HEPG2_24H:K23
p-chloroaniline 2.51 um perturbation at 24 h in HEPG2 (Carcinogenome)
